# BRD-K53168433

Organism: Homo sapiens
Source: Harmonizome dataset LINCS L1000 CMAP Chemical Perturbation Consensus Signatures
Set type: small molecule perturbation
Association: gene-small molecule associations by differential expression of gene following small molecule perturbation
Measurement: gene expression by L1000 assay

Increased expression (245):
TPM3 CSRP3 PJA1 SOX15 MYOT HSP90B2P SYNPO2L STAMBP MYL2 MYOZ1 ECM2 OLFML1 ADIRF GLT8D2 FASTKD2 TNNI2 CKM MYH2 NDUFA10 TMEM14A PRPH2 RTF2 COMP FZD5 OMD
SLN TRDN MYF6 POLR2G STK25 LY6G6D ITGB5 LAMA3 COL10A1 FBXO40 ANO3 PPP1R3A MYOZ2 MRPL11 COX7A1 ADRB2 CEL DTYMK ST18 SMPX NEB TTN CISD1 CSE1L MLX
ATRAID PRKCB MTERF3 MRPL20 KLHL41 INTS8 PDLIM3 TNNC2 COA1 CA3 MATN3 ELP4 CLEC7A CLIC1 CSTF1 F2RL3 MANSC1 TBXA2R GSTO1 ACSL5 NIPSNAP3B PSMA6 RHOD EIF4E2 GSTM5
PSMB10 MYOZ3 GALNT1 TTC1 TMEM106C MFAP4 GZMH THYN1 ATP2A1 HRC COX7A2 RAE1 CRCT1 LYPD3 IFT46 TTTY15 MGMT RPP30 ATP1B4 CD8B AOC1 PYGM NUP37 CCL16 POP4
NIF3L1 RPP40 RPS15A LDB3 TDP2 STON1 SLC35F5 ASPN CIAO1 PKD2L2 IL22RA1 NAALADL1 ACTR3 ACTL6B BIRC5 DKK2 PFDN4 DLK1 PPP3CB TNFRSF1B PSMB2 CASQ2 MMADHC FGFR3 CCDC59
PKP1 OR7E24 NDUFA8 SERPINF1 UTS2 ATXN7L1 FARS2 VPS41 APOBEC3G ORC4 KLHL23 ZMYM6 COX5B TRH COX17 EDDM3A KALRN TMEM35A RAB5IF PRRX2 FXYD1 PBK MYL11 GSTM3 MRPS22
TNNT3 ATP5MC1 GTF3C3 METTL8 ITGBL1 NXPH3 MYH7 MAPK13 CRTAM GZMB ASGR1 MRPS18C OLR1 IFT25 CKMT2 PSMA5 TMC7 PSMA2 PSMB1 BMI1 PDPN RANBP1 BLZF1 NELFCD CASQ1
ACTA1 LRCH1 CCN6 PSMB9 LBR ELP3 RER1 TAS2R4 NUDT1 DCTN3 TMCO1 ZNF606 TUBB1 SNED1 MTO1 ZNF395 TNNI1 MRS2 ELN COPS8 TMEM127 APOA1 TMLHE WNT2 TMSB10
PPP1CA ARG1 POLB SLC35A1 COMMD3 DACT1 NPR2 CBR1 DDN AP3S1 ZFP64 FH FKBP1B NINJ2 GTF2A1 COL8A1 SEPTIN7 ADGRA3 MN1 RMDN1 TGM3 FAT4 HDAC2 TBC1D30 ATF2
CTAGE9 TCTN1 DYNC1I2 SPINT3 PMPCB CACNA1S HTR3B FZD10 CDC45 PTGIS PRIM1 PSMC6 MEA1 ITIH2 FGF7 MAGEL2 PPP1R7 NEUROD4 UBE2D4 MAP3K7

Decreased expression (204):
BRD4, ANKRD11, TTC19, ENTREP1, ABTB2, VAV1, PARD3, NBPF10, SLC9A2, INSR, SETD5, IGSF9B, LONP1, TSC22D4, CES3, ECE1, CTNND2, SRPX, KCNJ16, NR4A2, UBE2J1, TNRC6B, METTL25B, ETV5, FBXL14,
ARHGEF6, OXTR, WBP2, MUC1, SLC27A6, ZNF281, KCNJ5, TESPA1, FAT1, SPHK2, TTYH1, BBOX1, PCDH9, ENOSF1, INPP5K, PPARGC1A, TAF5L, PDIA5, DOCK3, SEC63, GRB10, FXYD2, DNAJB2, IRS2, CLEC16A,
EIF6, EP300, GADD45B, SLC67A1, TRPM1, IL12RB2, CYP11B1, UBE2Q1, MAP2K7, IPO9, CREB3L2, SLC12A3, KATNIP, MMP15, POLG, EDNRB, TPP1, CLDN14, SPOCK2, MSI1, FABP7, IER3, SLAMF1, FARP1, MSN,
KRT81, SLC22A13, NFIC, TFPI2, GATAD2A, UMOD, FADS1, LPIN1, C22orf46P, IKBKB, TACR1, NRCAM, SQSTM1, IVD, MYH9, NUP210, CRTC3, ARID1A, OPRPN, UBR4, CSNK2A1, KIF16B, RCAN1, DNAJC4, PYGL,
CCDC47, RHOG, CD44, LRRFIP1, PLAT, S100A11, HSPA9, ACAP1, XPC, BBC3, POU2F1, RGS6, FLT1, PIGR, PITPNA, KLHL21, CELF2, APBB3, KDM4C, MICAL1, AGO2, SUPT5H, CORO7, TRIM9, SF3A2,
MRTFA, TGM4, PKD1P1, SLC37A1, ARSD, LCP2, CLIP2, NOS2, SYNGR3, PRKCA, LPP, GRAMD1B, GOLPH3, SNX19, EPB41L3, SLC23A2, WWC1, CLCN7, IQCE, SLC7A1, LIPG, AP3D1, ACVR2B, PPP2R3A, SF3A1,
MICALL1, MLF2, ARID5A, NCOR1, RUNX1, MED1, FCGBP, BCAN, DDB1, TMPRSS2, ZMIZ1, TADA3, FRMD4A, CHD4, PRKX, UBE2H, LRIG1, SETD1A, DGKD, ASTN2, NFATC1, SOX10, IQSEC2, TNIK, DTX3,
RPGR, SDC3, MAU2, KRI1, ABCA3, CDR2L, JOSD1, RUBCN, DNM2, TST, ATF3, CSPP1, IL21R, ASTN1, KLF9, MTMR14, ARHGEF7, CCNJL, ATRN, RALGDS, LOC202181, POFUT2, ENTREP3, MNT, GNE,
ELL, ISG20L2, FA2H, SF3B4
